CPC020 VCAP 6H-5-azacytidine-10.0
Homo sapiens, Enrichr library LINCS L1000 Chem Pert

Set type: genes differentially expressed after treatment with a drug or compound
Resource: https://clue.io/

Up-regulated or higher (104):
- CCL25 (C-C motif chemokine ligand 25)
- PLXDC1 (plexin domain containing 1)
- PPP1CA (protein phosphatase 1 catalytic subunit alpha)
- FAM149B1 (family with sequence similarity 149 member B1)
- EPOR (erythropoietin receptor)
- RFX1 (regulatory factor X1)
- ATP2B1 (ATPase plasma membrane Ca2+ transporting 1)
- SQLE (squalene epoxidase)
- RFC2 (replication factor C subunit 2)
- ALDOB (aldolase, fructose-bisphosphate B)
- RBM15B (RNA binding motif protein 15B)
- COPZ2 (coat protein complex I subunit zeta 2)
- TRIM13 (tripartite motif containing 13)
- SLC26A1 (solute carrier family 26 member 1)
- AURKA (aurora kinase A)
- FBXL12 (F-box and leucine rich repeat protein 12)
- DCAF10 (DDB1 and CUL4 associated factor 10)
- RFPL2 (ret finger protein like 2)
- CDKN2D (cyclin dependent kinase inhibitor 2D)
- AP2S1 (adaptor related protein complex 2 subunit sigma 1)
- CALU (calumenin)
- SLC29A1 (solute carrier family 29 member 1 (Augustine blood group))
- SNCA (synuclein alpha)
- ASRGL1 (asparaginase and isoaspartyl peptidase 1)
- ANKRD10 (ankyrin repeat domain 10)
- SPAG7 (sperm associated antigen 7)
- PTPRF (protein tyrosine phosphatase receptor type F)
- CDC27 (cell division cycle 27)
- CD7 (CD7 molecule)
- AKT1 (AKT serine/threonine kinase 1)
- C5 (complement C5)
- UTP14A (UTP14A small subunit processome component)
- DNAH6 (dynein axonemal heavy chain 6)
- HOMER2 (homer scaffold protein 2)
- RETREG2 (reticulophagy regulator family member 2)
- BCKDK (branched chain keto acid dehydrogenase kinase)
- COL8A2 (collagen type VIII alpha 2 chain)
- KCNK1 (potassium two pore domain channel subfamily K member 1)
- BCL10 (BCL10 immune signaling adaptor)
- ADCY2 (adenylate cyclase 2)
- MAP2K3 (mitogen-activated protein kinase kinase 3)
- PPP1R14B (protein phosphatase 1 regulatory inhibitor subunit 14B)
- LINC00597 (long independently transcribed non-coding RNA 597)
- CCDC91 (coiled-coil domain containing 91)
- RRP8 (ribosomal RNA processing 8)
- GRID2 (glutamate ionotropic receptor delta type subunit 2)
- CCR9 (C-C motif chemokine receptor 9)
- CTF1 (cardiotrophin 1)
- DNAH9 (dynein axonemal heavy chain 9)
- GCFC2 (GC-rich sequence DNA-binding factor 2)
- NFKBIE (NFKB inhibitor epsilon)
- ESR1 (estrogen receptor 1)
- SMYD3 (SET and MYND domain containing 3)
- GLP2R (glucagon like peptide 2 receptor)
- PLSCR2 (phospholipid scramblase 2)
- CCHCR1 (coiled-coil alpha-helical rod protein 1)
- KXD1 (KxDL motif containing 1)
- CACNG5 (calcium voltage-gated channel auxiliary subunit gamma 5)
- RNASEH2A (ribonuclease H2 subunit A)
- CA14 (carbonic anhydrase 14)
- SLC3A2 (solute carrier family 3 member 2)
- REG1CP (regenerating family member 1 gamma, pseudogene)
- CA4 (carbonic anhydrase 4)
- SLC27A3 (solute carrier family 27 member 3)
- GULP1 (GULP PTB domain containing engulfment adaptor 1)
- NQO2 (N-ribosyldihydronicotinamide:quinone dehydrogenase 2)
- ACO2 (aconitase 2)
- EIF1AX (eukaryotic translation initiation factor 1A X-linked)
- SLC19A4P (solute carrier family 19 member 4, pseudogene)
- HOPX (HOP homeobox)
- ITPR1 (inositol 1,4,5-trisphosphate receptor type 1)
- LAP3 (leucine aminopeptidase 3)
- IGFBP1 (insulin like growth factor binding protein 1)
- OXA1L (OXA1L mitochondrial inner membrane insertase)
- PRX (periaxin)
- PLXNA1 (plexin A1)
- ERLIN1 (ER lipid raft associated 1)
- ATXN7L1 (ataxin 7 like 1)
- CACNG4 (calcium voltage-gated channel auxiliary subunit gamma 4)
- GARRE1 (granule associated Rac and RHOG effector 1)
- ADAMTS7 (ADAM metallopeptidase with thrombospondin type 1 motif 7)
- SLC22A1 (solute carrier family 22 member 1)
- TMT1A (thiol methyltransferase 1A)
- BTBD3 (BTB domain containing 3)
- ABCD3 (ATP binding cassette subfamily D member 3)
- PCGF2 (polycomb group ring finger 2)
- MNAT1 (MNAT1 component of CDK activating kinase)
- CD6 (CD6 molecule)
- SORBS3 (sorbin and SH3 domain containing 3)
- F7 (coagulation factor VII)
- CSTF2T (cleavage stimulation factor subunit 2 tau variant)
- CDHR1 (cadherin related family member 1)
- REEP5 (receptor accessory protein 5)
- HDAC6 (histone deacetylase 6)
- ADH5 (alcohol dehydrogenase 5 (class III), chi polypeptide)
- NALF2 (NALCN channel auxiliary factor 2)
- CCL18 (C-C motif chemokine ligand 18)
- CYLD (CYLD lysine 63 deubiquitinase)
- MAIP1 (matrix AAA peptidase interacting protein 1)
- SMNDC1 (survival motor neuron domain containing 1)
- C2CD5 (C2 calcium dependent domain containing 5)
- HNF4G (hepatocyte nuclear factor 4 gamma)
- EI24 (EI24 autophagy associated transmembrane protein)
- DGCR11 (DiGeorge syndrome critical region gene 11)

Down-regulated or lower (23):
- AFM (afamin)
- ANGPT2 (angiopoietin 2)
- CBLB (Cbl proto-oncogene B)
- CDK10 (cyclin dependent kinase 10)
- CEP135 (centrosomal protein 135)
- CEP57 (centrosomal protein 57)
- CNOT7 (CCR4-NOT transcription complex subunit 7)
- COPB2 (coat protein complex I subunit beta 2)
- COX7C (cytochrome c oxidase subunit 7C)
- CSF1 (colony stimulating factor 1)
- CYP1A2 (cytochrome P450 family 1 subfamily A member 2)
- DICER1 (dicer 1, ribonuclease III)
- ECEL1 (endothelin converting enzyme like 1)
- HHLA1 (HHLA1 neighbor of OC90)
- HLTF (helicase like transcription factor)
- HTR5A (5-hydroxytryptamine receptor 5A)
- KRT31 (keratin 31)
- KRT4 (keratin 4)
- MACF1 (microtubule actin crosslinking factor 1)
- MBNL1 (muscleblind like splicing regulator 1)
- MELK (maternal embryonic leucine zipper kinase)
- PTPN21 (protein tyrosine phosphatase non-receptor type 21)
- VAMP3 (vesicle associated membrane protein 3)
